Organism: Homo sapiens
Source: Enrichr library LINCS L1000 Chem Pert
Set type: genes differentially expressed after treatment with a drug or compound
Resource: https://clue.io/

Up-regulated or higher (40):
AKR1A1 CALU BHLHE40 ITGA8 CLDN15 KIRREL1 ADK SMC1A CDH3 XPNPEP2 SYNGR3 DMWD PTK2B IREB2 ADCY2 EP300 CAPG USP14 DKFZP434A062 ALX3 PROS1 NPRL2 DDX4 ANKRD12 BIRC3
ADH5 CTRB2 CDHR1 DDX18 CDKN1B ERGIC3 C1orf35 ERLIN1 BMP10 TBC1D1 CLN3 CD81 KIF18B ATP6V0E1 ENDOU

Down-regulated or lower (19):
- ATP9A (ATPase phospholipid transporting 9A)
- TIMM17B (translocase of inner mitochondrial membrane 17B)
- GRTP1 (growth hormone regulated TBC protein 1)
- DSP (desmoplakin)
- TM9SF3 (transmembrane 9 superfamily member 3)
- ATP2A3 (ATPase sarcoplasmic/endoplasmic reticulum Ca2+ transporting 3)
- BAHD1 (bromo adjacent homology domain containing 1)
- ELK4 (ETS transcription factor ELK4)
- CD7 (CD7 molecule)
- CYP3A43 (cytochrome P450 family 3 subfamily A member 43)
- ASMT (acetylserotonin O-methyltransferase)
- CASP10 (caspase 10)
- DYNLL1 (dynein light chain LC8-type 1)
- DUSP3 (dual specificity phosphatase 3)
- OXCT1 (3-oxoacid CoA-transferase 1)
- GNA14 (G protein subunit alpha 14)
- CHD3 (chromodomain helicase DNA binding protein 3)
- ARMH3 (armadillo like helical domain containing 3)
- CAPN9 (calpain 9)

Gene set: CPC007 MCF7 24H-BRD-K23673040-10.0
